Organism: Homo sapiens
Source: Enrichr library LINCS L1000 Chem Pert
Set type: genes differentially expressed after treatment with a drug or compound
Resource: https://clue.io/

Up-regulated or higher (103):
- PNMA2 (PNMA family member 2)
- INHBB (inhibin subunit beta B)
- NAP1L1 (nucleosome assembly protein 1 like 1)
- PTEN (phosphatase and tensin homolog)
- ITGA6 (integrin subunit alpha 6)
- SNAP25 (synaptosome associated protein 25)
- CHGB (chromogranin B)
- PDGFD (platelet derived growth factor D)
- CYP1B1 (cytochrome P450 family 1 subfamily B member 1)
- FSTL3 (follistatin like 3)
- OPTN (optineurin)
- LGALS8 (galectin 8)
- TPM1 (tropomyosin 1)
- TM4SF1 (transmembrane 4 L six family member 1)
- CADM1 (cell adhesion molecule 1)
- QPCT (glutaminyl-peptide cyclotransferase)
- SFXN3 (sideroflexin 3)
- SEMA3C (semaphorin 3C)
- SLC35G2 (solute carrier family 35 member G2)
- MMP7 (matrix metallopeptidase 7)
- ZMIZ1 (zinc finger MIZ-type containing 1)
- RPL36 (ribosomal protein L36)
- GSE1 (Gse1 coiled-coil protein)
- PGLS (6-phosphogluconolactonase)
- SERPINE1 (serpin family E member 1)
- EGFR (epidermal growth factor receptor)
- COL4A1 (collagen type IV alpha 1 chain)
- TPP1 (tripeptidyl peptidase 1)
- CST1 (cystatin SN)
- ST13 (ST13 Hsp70 interacting protein)
- CIRBP (cold inducible RNA binding protein)
- DUSP4 (dual specificity phosphatase 4)
- IRS1 (insulin receptor substrate 1)
- IMPDH2 (inosine monophosphate dehydrogenase 2)
- VPS51 (VPS51 subunit of GARP complex)
- MMD (monocyte to macrophage differentiation associated)
- PAWR (pro-apoptotic WT1 regulator)
- IDS (iduronate 2-sulfatase)
- IGF1R (insulin like growth factor 1 receptor)
- MAP1B (microtubule associated protein 1B)
- SPATA20 (spermatogenesis associated 20)
- TSC22D1 (TSC22 domain family member 1)
- LETMD1 (LETM1 domain containing 1)
- CAMK2N1 (calcium/calmodulin dependent protein kinase II inhibitor 1)
- ABCC3 (ATP binding cassette subfamily C member 3)
- TFPI2 (tissue factor pathway inhibitor 2)
- TFPI (tissue factor pathway inhibitor)
- CTSA (cathepsin A)
- EPHB2 (EPH receptor B2)
- GALC (galactosylceramidase)
- COL18A1 (collagen type XVIII alpha 1 chain)
- VPS13C (vacuolar protein sorting 13 homolog C)
- GRN (granulin precursor)
- CAV1 (caveolin 1)
- MAFF (MAF bZIP transcription factor F)
- CD8A (CD8 subunit alpha)
- CCL18 (C-C motif chemokine ligand 18)
- WDR45 (WD repeat domain 45)
- MXI1 (MAX interactor 1, dimerization protein)
- ITPR3 (inositol 1,4,5-trisphosphate receptor type 3)
- ALDH5A1 (aldehyde dehydrogenase 5 family member A1)
- SMAD3 (SMAD family member 3)
- MET (MET proto-oncogene, receptor tyrosine kinase)
- ZNF277 (zinc finger protein 277)
- LXN (latexin)
- ID4 (inhibitor of DNA binding 4)
- MNT (MAX network transcriptional repressor)
- CCNB1IP1 (cyclin B1 interacting protein 1)
- SIRT3 (sirtuin 3)
- EIF3E (eukaryotic translation initiation factor 3 subunit E)
- DCLK1 (doublecortin like kinase 1)
- LAMB3 (laminin subunit beta 3)
- IGBP1 (immunoglobulin binding protein 1)
- ITGA3 (integrin subunit alpha 3)
- KLF7 (KLF transcription factor 7)
- IFITM1 (interferon induced transmembrane protein 1)
- KLF13 (KLF transcription factor 13)
- PECAM1 (platelet and endothelial cell adhesion molecule 1)
- H2AC6 (H2A clustered histone 6)
- ITGAV (integrin subunit alpha V)
- KRT7 (keratin 7)
- ANXA4 (annexin A4)
- CEACAM6 (CEA cell adhesion molecule 6)
- ALCAM (activated leukocyte cell adhesion molecule)
- TRAPPC6A (trafficking protein particle complex subunit 6A)
- EPAS1 (endothelial PAS domain protein 1)
- CSNK2A2 (casein kinase 2 alpha 2)
- LAMC2 (laminin subunit gamma 2)
- RASGRP1 (RAS guanyl releasing protein 1)
- KLF10 (KLF transcription factor 10)
- CAMLG (calcium modulating ligand)
- IGFBP4 (insulin like growth factor binding protein 4)
- SOX4 (SRY-box transcription factor 4)
- MICAL2 (microtubule associated monooxygenase, calponin and LIM domain containing 2)
- SFTPB (surfactant protein B)
- CCL13 (C-C motif chemokine ligand 13)
- VWF (von Willebrand factor)
- RELB (RELB proto-oncogene, NF-kB subunit)
- CCNG2 (cyclin G2)
- TGM2 (transglutaminase 2)
- KYNU (kynureninase)
- GOLGA8H (golgin A8 family member H)
- PDGFC (platelet derived growth factor C)

Down-regulated or lower (140):
- MCM10 (minichromosome maintenance 10 replication initiation factor)
- KIF23 (kinesin family member 23)
- EZH2 (enhancer of zeste 2 polycomb repressive complex 2 subunit)
- RFC4 (replication factor C subunit 4)
- AURKB (aurora kinase B)
- GINS3 (GINS complex subunit 3)
- PLAC8 (placenta associated 8)
- CDC20 (cell division cycle 20)
- SKP2 (S-phase kinase associated protein 2)
- CDC6 (cell division cycle 6)
- CENPU (centromere protein U)
- GTSE1 (G2 and S-phase expressed 1)
- CCNA2 (cyclin A2)
- E2F8 (E2F transcription factor 8)
- HAT1 (histone acetyltransferase 1)
- CDK2 (cyclin dependent kinase 2)
- ESPL1 (extra spindle pole bodies like 1, separase)
- NCAPG (non-SMC condensin I complex subunit G)
- CENPN (centromere protein N)
- PRC1 (protein regulator of cytokinesis 1)
- HJURP (Holliday junction recognition protein)
- HMGB2 (high mobility group box 2)
- SPC25 (SPC25 component of NDC80 kinetochore complex)
- CCND3 (cyclin D3)
- PBK (PDZ binding kinase)
- ZWINT (ZW10 interacting kinetochore protein)
- TPX2 (TPX2 microtubule nucleation factor)
- GINS2 (GINS complex subunit 2)
- KRT13 (keratin 13)
- NCAPH (non-SMC condensin I complex subunit H)
- H2AX (H2A.X variant histone)
- CDC42 (cell division cycle 42)
- FOXM1 (forkhead box M1)
- TK1 (thymidine kinase 1)
- ADI1 (acireductone dioxygenase 1)
- SPAG5 (sperm associated antigen 5)
- S100A8 (S100 calcium binding protein A8)
- CSRP2 (cysteine and glycine rich protein 2)
- TIMELESS (timeless circadian regulator)
- KIF4A (kinesin family member 4A)
- RFC2 (replication factor C subunit 2)
- CENPA (centromere protein A)
- BUB1 (BUB1 mitotic checkpoint serine/threonine kinase)
- FBXO5 (F-box protein 5)
- MYBL2 (MYB proto-oncogene like 2)
- RNASEH2A (ribonuclease H2 subunit A)
- MBP (myelin basic protein)
- NUDT1 (nudix hydrolase 1)
- ASPM (assembly factor for spindle microtubules)
- CYCS (cytochrome c, somatic)
- OIP5 (Opa interacting protein 5)
- MCM6 (minichromosome maintenance complex component 6)
- STIL (STIL centriolar assembly protein)
- AK1 (adenylate kinase 1)
- NUSAP1 (nucleolar and spindle associated protein 1)
- MAL (mal, T cell differentiation protein (MAL blood group))
- SHCBP1 (SHC binding and spindle associated 1)
- CDKN3 (cyclin dependent kinase inhibitor 3)
- PCNA (proliferating cell nuclear antigen)
- CENPE (centromere protein E)
- TMPO (thymopoietin)
- MELK (maternal embryonic leucine zipper kinase)
- RFC5 (replication factor C subunit 5)
- MCM3 (minichromosome maintenance complex component 3)
- LMNB1 (lamin B1)
- NEK2 (NIMA related kinase 2)
- DLGAP5 (DLG associated protein 5)
- UBE2S (ubiquitin conjugating enzyme E2 S)
- TSPAN13 (tetraspanin 13)
- EMP2 (epithelial membrane protein 2)
- GPM6B (glycoprotein M6B)
- YKT6 (YKT6 vesicular SNARE protein)
- CSTA (cystatin A)
- RAD51 (RAD51 recombinase)
- RAD51AP1 (RAD51 associated protein 1)
- PHGDH (phosphoglycerate dehydrogenase)
- UGCG (UDP-glucose ceramide glucosyltransferase)
- CDCA3 (cell division cycle associated 3)
- BCHE (butyrylcholinesterase)
- DTL (denticleless E3 ubiquitin protein ligase adapter)
- BIRC5 (baculoviral IAP repeat containing 5)
- TUBB4B (tubulin beta 4B class IVb)
- NEIL3 (nei like DNA glycosylase 3)
- SMC2 (structural maintenance of chromosomes 2)
- COX17 (cytochrome c oxidase copper chaperone COX17)
- AURKA (aurora kinase A)
- TUBG1 (tubulin gamma 1)
- TRIP13 (thyroid hormone receptor interactor 13)
- KRT19 (keratin 19)
- HSPA14 (heat shock protein family A (Hsp70) member 14)
- LOXL1 (lysyl oxidase like 1)
- MCM5 (minichromosome maintenance complex component 5)
- RMI1 (RecQ mediated genome instability 1)
- RRM2 (ribonucleotide reductase regulatory subunit M2)
- FANCI (FA complementation group I)
- CKS2 (CDC28 protein kinase regulatory subunit 2)
- KIF14 (kinesin family member 14)
- ASF1B (anti-silencing function 1B histone chaperone)
- PLK4 (polo like kinase 4)
- CDK1 (cyclin dependent kinase 1)
- KRT4 (keratin 4)
- KIF18B (kinesin family member 18B)
- KIF20A (kinesin family member 20A)
- PPP1R3C (protein phosphatase 1 regulatory subunit 3C)
- MYCBP (MYC binding protein)
- SNRPA1 (small nuclear ribonucleoprotein polypeptide A')
- ITGA4 (integrin subunit alpha 4)
- CKS1B (CDC28 protein kinase regulatory subunit 1B)
- SNRNP25 (small nuclear ribonucleoprotein U11/U12 subunit 25)
- FEN1 (flap structure-specific endonuclease 1)
- ORC6 (origin recognition complex subunit 6)
- NDC80 (NDC80 kinetochore complex component)
- ATAD2 (ATPase family AAA domain containing 2)
- GINS4 (GINS complex subunit 4)
- CHEK2 (checkpoint kinase 2)
- EIF4EBP1 (eukaryotic translation initiation factor 4E binding protein 1)
- HMMR (hyaluronan mediated motility receptor)
- KIF15 (kinesin family member 15)
- RFC3 (replication factor C subunit 3)
- DSCC1 (DNA replication and sister chromatid cohesion 1)
- CEP55 (centrosomal protein 55)
- VRK1 (VRK serine/threonine kinase 1)
- KPNA2 (karyopherin subunit alpha 2)
- DBF4 (DBF4-CDC7 kinase regulatory subunit)
- TYMS (thymidylate synthetase)
- RPA3 (replication protein A3)
- MKI67 (marker of proliferation Ki-67)
- NCAPG2 (non-SMC condensin II complex subunit G2)
- CDC7 (cell division cycle 7)
- CCNF (cyclin F)
- SPRR3 (small proline rich protein 3)
- NAT1 (N-acetyltransferase 1)
- GINS1 (GINS complex subunit 1)
- RAD51C (RAD51 paralog C)
- MAD2L1 (mitotic arrest deficient 2 like 1)
- MCM4 (minichromosome maintenance complex component 4)
- UBE2C (ubiquitin conjugating enzyme E2 C)
- CDC25A (cell division cycle 25A)
- MARS1 (methionyl-tRNA synthetase 1)
- POLE2 (DNA polymerase epsilon 2, accessory subunit)

Gene list: LJP006 A549 24H-torin-1-0.37
